Set: CRCGN015_MCF10A.WT.HP_24H:E09
Species: Homo sapiens
Database: Harmonizome dataset Carcinogenome Chemical Perturbation Carcinogenicity Signatures
Description: methenamine 11.16 um perturbation at 24 h in MCF10A.WT.HP (Carcinogenome)
Set type: small molecule perturbation
Association: gene-small molecule perturbation associations by differential expression of gene following small molecule perturbation
Measurement: gene expression by L1000 assay

Increased expression (15):
ABHD6, NOTCH1, TGFBR2, MAST2, CHEK1, WIF1, SESN1, CNPY3, MMP1, PHKA1, C1QA, SNX11, FKBP5, C1QB, COMP

Decreased expression (19):
- HMG20B (high mobility group 20B)
- TRAPPC3 (trafficking protein particle complex subunit 3)
- PPP2R5E (protein phosphatase 2 regulatory subunit B'epsilon)
- CD44 (CD44 molecule (IN blood group))
- PPIC (peptidylprolyl isomerase C)
- TKT (transketolase)
- HEATR1 (HEAT repeat containing 1)
- PMM2 (phosphomannomutase 2)
- EEF2 (eukaryotic translation elongation factor 2)
- TIMP1 (TIMP metallopeptidase inhibitor 1)
- MRPS15 (mitochondrial ribosomal protein S15)
- ANXA2 (annexin A2)
- KIAA0319L (KIAA0319 like)
- MFSD12 (major facilitator superfamily domain containing 12)
- PSMB2 (proteasome 20S subunit beta 2)
- BSG (basigin (Ok blood group))
- DHRS7 (dehydrogenase/reductase 7)
- TIPARP (TCDD inducible poly(ADP-ribose) polymerase)
- GPX4 (glutathione peroxidase 4)
